Organism: Homo sapiens
Source: Enrichr library RNAseq Automatic GEO Signatures Human
Set type: genes differentially expressed between conditions of a GEO RNA-seq study

Up-regulated or higher (250):
ABCA12 ACSL4 ADAM12 ADAM19 ADAMTS1 ADAMTS5 ADGRE5 ADGRG1 ADI1 ALDH3B1 ANKRD10 ANTXR2 ANXA1 AREG ARF4 ARHGEF2 ASAH1 ASPH ATP6V1D AXL B2M BCHE BIRC3 BMP5 BMPR1B
C5orf63 C6orf120 CALCOCO1 CALD1 CALU CASP4 CCN1 CD164 CD74 CDKN1A CDKN1B CFH CHMP3 CHPF CHRNA10 CILP CLIP1 COL5A2 COL7A1 CPM CREG1 CRYBG1 CSF1 CSRP1 CTC-281F24.3
CTNND1 CTSA CTSD CX3CL1 CXCL2 CXCL8 CYBRD1 CYP1B1 CYRIA CYRIB DCBLD2 DDAH1 DKK3 DMPK DPY19L1 DTX3L DYNLT3 EBI3 EDA2R EEF1A1 EIF4EBP2 EIF5A2 EMP1 ENAH ENTPD7
EPHA2 EREG ERLIN1 F11R F8 FBXL17 FDXR FGF23 FJX1 FOSL1 FSTL1 FUCA1 G3BP2 GADD45A GALNT1 GALNT3 GALNT7 GDE1 GDF15 GLIPR1 GNAI2 GNPDA1 GNS GOLM2 GPCPD1
GPR3 H2BC12 H2BC12L H4C9 HBEGF HELZ2 HERC5 HGSNAT HOXA5 HSPA4L HSPB1 HSPB8 ICAM1 ID1 ID3 IER2 IFI16 IFI44L IFI6 IFIH1 IFIT1 IFIT3 IFITM2 IFITM3 IL11
IL13RA1 IL20RB IL32 IL6 IL7R INHBA INPP4B ITGA3 JUND KCNJ15 KDM1B KLK6 LAPTM4A LIPH LRRC8A LUM MARVELD1 MCFD2 MELTF MGAT4B MICB MT-CO1 MT-CYB MT-ND4 MT-ND5
MT-ND6 MT1E MTRNR2L1 MTRNR2L12 MTRNR2L4 MTRNR2L6 MTRNR2L8 MYL12A MYLIP NEUROD2 NFKBIZ NPTN NSF NTM NUCKS1 OAS2 OAS3 OSTM1 P4HTM PALLD PARP8 PARP9 PCF11 PHACTR4 PIGS
PIK3R2 PIK3R3 PLAU PLAUR PLEKHB2 PMEL PPIC PRRG3 QRICH2 RAB3IP RAB5B RBM47 RCN1 RECK RNF11 RPLP0 SAMD9 SAMHD1 SDC4 SERPINB9 SESN1 SGMS2 SLC16A4 SLC17A5 SLC1A3
SLC1A4 SLC26A1 SLC35D2 SLC9A9 SLFN5 SOAT1 SP100 SPINT2 SPRED3 SQOR SREBF1 SRGAP3 ST13 SYPL1 SYT16 TGFBR2 TIMP2 TM7SF3 TMBIM6 TMC4 TMEM123 TMEM129 TMEM245 TMEM59 TMEM63B
TNC TNFRSF10B TNFRSF10D TNRC18P1 TP53INP2 TPCN1 TPM3 TPM4 TRIM25 TRIM38 TRIM52 TTC39A TUFT1 UBD UBL3 UGT8 VAMP2 VAT1 VMP1 VPS26A XPR1 YBX3 ZC3HAV1 ZNF385A ZNFX1

Down-regulated or lower (250):
B3GNT2, MCM4, RAC3, PSENEN, PAPOLA, RUVBL2, IPO8, ZBTB44, AGAP1, TEX30, SEC14L1, SKA2, SMC3, PASK, UBR7, SLC2A1, PGK1, DDIT4, STAT1, CHMP6, NUF2, F3, CDT1, TNIP2, HNF1B,
NDUFB5, AC013461.1, CDC23, PIM1, MSX1, ARHGAP29, RCOR1, BCL2, PDCD6, BOP1, PFAS, ATE1, ZIC1, PLA2G15, AURKA, MCM3, CD24, CANT1, DAPK1, PARP1, WDFY1, LPCAT1, KPNA1, LSM11, CAND1,
TSNAX, CNDP2, PDZD4, CDCA7, FGF2, ORC1, ATP8B2, DLAT, RAI14, MCM6, THRB, MTPN, PTPN9, GLDC, NFE2L2, CERT1, WDR91, GRIN2D, FRMD4A, AGO2, USP25, TRIM5, CARD10, HMGB3, ROPN1L,
HDGF, TBL3, CAB39, ADARB1, DYRK2, KRAS, CORO1C, LIMCH1, DNAAF5, FOXK2, UCP2, NCAPD3, PFKP, MACROH2A2, PI4K2B, SLC4A4, PSRC1, LSM14B, PAQR8, SAE1, SEMA5A, CDK19, RSPO3, SLC35B4, PTPN1,
WDR76, MYEOV, STK17A, DSN1, LRRC61, AC009133.22, SMAP2, RPL7L1, ITPR1, RASA3, CCNG1, APEX2, ALDOA, BICD2, APOL2, PDS5B, SMARCC2, TIFA, KLHL26, KCNK2, FGB, OSBPL8, STK24, CDH2, NRAS,
SNX8, FAM171A1, FZD1, CHRAC1, EP400, KDM2A, TMPO, BUB1, SAMTOR, BNIP3, MCM10, IFFO2, SH3PXD2B, SETD3, HSPA12A, MTR, ZBTB18, TIPARP, RAB20, GYS1, RFC1, CNOT8, CPSF2, RRP1B, DTYMK,
HSF2, THAP4, DYNLL2, ADAM28, STC1, PSMD5, SLC9A1, ANLN, COA1, REXO2, STARD7, DPYSL2, PFKFB3, PEX2, PPP1R3B, ASF1B, HOGA1, ARL1, SLC12A8, THBS1, MTFP1, EIF4H, PLCXD1, ERCC2, FBXW11,
PPP2R1B, BMP6, RFC3, COLEC12, HAUS6, CASKIN2, ELFN1, NCAPG, CCDC6, KIF15, FN3KRP, ACBD3, GNG4, TM4SF18, MRI1, CBS, MYOM2, NASP, MRPL12, RAB40B, HK2, UHRF1, PCDH20, TOPBP1, KIF2A,
TAF4, UBE2Q1, P4HA1, GOLGA3, EFNA1, PTPN3, GTSE1, FUT4, TPX2, EGFR, NCAPH, GCNT1, PSAT1, TRAM2, GTF3C6, GPR137B, MRLN, PLEKHA2, EIF4A3, CTDSP2, JKAMP, MSRB1, PLEKHA1, EEF2K, TBL1XR1,
RAB18, PIK3CB, AARS1, NAT10, PDK1, ARFGAP1, SSR1, ZGPAT, BLVRA, KRCC1, VLDLR, PPIB, TCF3, VPS13C, CERK, CGGBP1, SP4, TGIF2, SPOP, RNASET2, OAT, POGLUT2, FOXK1, NUP50, VIM

Set: Sarcoma-Associated Fine-Tunes Manipulating Quality GSE144747 1
Study: GSE144747
